Organism: Mus musculus
Source: Enrichr library Ligand Perturbations from GEO
Set type: genes differentially expressed after treatment with a ligand
Resource: http://www.ncbi.nlm.nih.gov/geo/

Up-regulated or higher (269):
Actg2, Ctsa, Txn1, Lamb3, Mmp14, Grn, AI506816, H2-Q7, Msrb1, Lamp1, Cdc42se1, Rpl41, Erbb3, Col6a1, Ctsh, Cdo1, C3, Cox6a1, Atp5if1, Eln, Gjb2, Ifit3, Dazap2, Sox4, Ftl1-ps2,
Fuca1, Aoc1, Qars1, Lgals9, Echs1, Lmo4, Arpc2, Tpi1, Olfm1, Tagln2, Krt8, Trim25, Atp1b3, Ier3, Alcam, Aldoa, Lamc2, Fam20c, Bsg, Ap1s1, Rin2, Cp, Mknk2, Spint1, Arpc1b,
Tmsb10, Tmod3, Lyz2, Ctsb, Cebpd, Coro1b, Pigr, Cog6, Osmr, Cebpb, Pabpc1, Mt1, Hgfac, Lpp, Lamp2, Bhlhe40, Arfgef1, Slc39a4, Golm1, Arpc3, Gsto1, Isoc1, Clca1, Pfkl, Myh11,
Ceacam1, Mt2, Ifitm3, Arpc4, Gja1, Cystm1, Sprr1a, Ddr1, Gstt2, Col6a3, Sqstm1, Perp, Anxa1, Cyba, Smpd1, H6pd, Plekhb2, Sprr2e, Clic1, Cpt1a, LOC67527, Prr13, Tmem176a, Cdcp1, Btf3,
Eno1b, Atp6v0e, S100a11, H2-K1, Ddit4, Ubl5, Ostf1, Prxl2a, Vmp1, Cnn1, Lgals3, Esd, Gsr, Irf7, H2-K2, F3, H2-D1, Krt19, Gbp3, Pxk, A2m, Ifit1, Hspg2, Col6a2, Ca2,
Plp2, Fam3d, Rnaset2a, Atp6v1a, Ube2r2, Ehmt2, Cox7c, Acss1, Ezr, Gm7367, Cstb, Plet1, Col5a2, Slc60a1, Tacstd2, Cldn4, Sprr2j-ps, Krt6b, Smpdl3a, B2m, Xdh, Sprr2f, Padi1, Gapdh, Mgst3,
Cldn3, Capn5, Lgals3bp, Glmp, C1qa, Sprr2a1, Pkm, Sprr2i, Acta1, Ctss, Sat1, Clu, Sfn, Por, Lsr, Gng5, Jup, Spp1, Pglyrp1, Lcn2, Plac8, Gabarapl1, Arln, Anxa2, Cd24a,
Ltf, Uqcrq, Cfi, Fxyd3, Pgk1, Armc10, Ctsl, Ly6e, Lama3, Gbp2, Ybx1, Prom1, Atp1a1, Sprr2b, Elf3, Ndufb5, Sem1, Cavin3, Inhbb, Npc2, Krt18, Krt7, Tmed10, Ralbp1, Btg2,
Psap, Rnasek, Serinc3, Tmem176b, Fcgbp, Dsp, Cndp2, Plk3, Gabarap, Ly6a, Slc39a8, Lrg1, Akr1a1, Ugdh, Cdc20, Capg, Reep5, Ccnb2, Tagln, Tmsb4x, Rasa4, Crip1, Cd9, Igf2bp2, Taldo1,
Muc1, H1f2, Bcat1, Pnp, Sec61b, Pcp4, Mfge8, Wbp1l, Arg1, C1qc, Irf9, Sprr2d, Wfdc2, Krt6a, Sprr2g, Cd14, Stard10, Cldn7, Tgif1, Hsd17b11, Ogn, Psmb10, Pnpla2, Arf1, Shisa5,
Gpx3, Psmb8, Ldha, Cd164, Bbln, Tspo, Ctsd, Ugt1a10, Irf1, Capns1, Pld3, Trp53inp2, Cd55b, Blnk, Slc44a4, Alpl, Myo1d, Prdx5, Mir686

Down-regulated or lower (331):
2610042L04Rik, Aamp, Aard, Acaa2, Adh5, Agpat5, Ahnak, Alad, Aldh2, Anapc11, Anapc5, Anp32b, Anpep, Apcdd1, Apex1, App, Arhgdia, Arl2bp, Atp2a3, Atp5c1-ps, Atxn10, Azin1, Banf1, Bex4, Bpifb1,
Bpnt2, Grcc10, Cachd1, Calb1, Cbx3, Cbx6, Cct3, Cct5, Cd34, Cd63, Cd74, Cd93, Cd99, Cdh5, Cdk2ap1, Cdk4, Chd4, Chtop, Ckb, Cnbp, Cnn3, Col15a1, Col18a1, Col3a1, Cpe,
Crtap, Cst3, Ctbp1, Cxxc1, Dcn, Ddx17, Ddx39b, Ddx5, Dek, Dennd2b, Dkk3, Dnaja1, Dnajc10, Dpt, Dynll1, Ece1, Eef1a1, Eef1d, Eef2, Efnb3, Efs, Eid1, Eif1b, Eif3g, Eif3k,
Eif4a2, Elob, Eng, Erdr1x, Extl3, Fbl, Fkbp1a, Fkbp4, Fkbp9, Fmo1, Fscn1, Fth1, Fto, Fyn, Fzd2, G3bp1, Gas1, Gas5, Gas6, Gdf10, Gli1, Rps18-ps6, Gm11353, Gm11847, Il11ra3,
Gm15772, GM19558, Rpl27a-ps4, Gm6570, Gnai3, Gpc1, Gpc3, Gsk3a, Gsn, Gstm1, Gstp1, Gtf2i, H1f0, H19, H2ac6, H2az1, H3f3b, Hadh, Hba-a1, Hbb-b1, Hbb-b2, Hdac2, Hdc, Hdgf, Hif1a,
Hint1, Hk1, Hmgn1, Hnrnpd, Hnrnph1, Hnrnpr, Hoxa11, Hoxd11, Hoxd8, Hsp90aa1, Hsp90ab1, Hsp90b1, Hspa5, Hspa8, Hspa9, Hspd1, Hspe1, Hsph1, Id1, Id2, Id3, Id4, Idh2, Igfbp3, Igfbp4,
Impdh2, Islr, Itgb1, Itm2b, Itm2c, Kctd12, Kdelr3, Lama2, Laptm4a, Lats2, Lgals1, Lrrc58, Lsm7, Lsp1, Ltbp4, Ly6c1, Maged1, Maged2, Marcks, Marcksl1, Marveld1, Mbnl1, Mbtps1, Mcm4, Mcm5,
Mcm7, Mdk, Mef2d, Mgp, Morf4l1, Morf4l2, Mrfap1, Msn, Msx1, Myh9, Myl12b, Mylk, Ndp, Ndufv1, Nfix, Nisch, Npm1, Npnt, Nrep, Nucleolin, Nudt4, Nutf2, Pabpn1, Papss1, Pcbp1,
Pcbp2, Pcdhga10, Pcna, Pdcd4, Penk, Pgrmc1, Phpt1, Pja1, Pkdcc, Plat, Plpp3, Pltp, Pold2, Polr2m, Postn, Ppp2r2b, Prkar1a, Prmt1, Prpf8, Ptma, Ptov1, Pum2, Qdpr, Rab18, Rab34,
Rac1, Rack1, Rad21, Ran, Rbbp7, Reck, Rev3l, Rhob, Rhoj, Rpl10, Rpl10a, Rpl13, Rpl18, Rpl19, Rpl21, Rpl22l1, Rpl23a, Rpl28, Rpl3, Rpl34, Rpl36, Rpl37, Rpl37a, Rpl5, Rpl6,
Rpl7, Rpl7a, Rpl8, Rplp1, Rps10, Rps11, Rps15a, Rps16-ps2, Rps17, Rps19, Rps23, Rps24, Rps27a, Rps27rt, Rps28, Rps3, Rps3a1, Rps4x, Rps5, Rps6, Rps7, Rraga, Rsu1, Sar1a, Scarb1,
Scd2, Septin7, Serpinh1, Sf3a2, Sfrp2, Siva1, Ski, Slc25a4, Slc35b1, Smad1, Smad4, Snu13, Snx3, Sox17, Sox18, Sparcl1, Spin1, Spock2, Sptbn1, Srm, Srrt, Srsf2, Srsf6, Ssrp1, Sumo3,
Svil, Tcf12, Tcf21, Tcf4, Tgfbi, Thy1, Timp3, Tmem119, Tmem123, Tmem165, Tpm4, Tpst1, Tpt1, Trim28, Tsc22d1, Tuba1a, Tuba1b, Tuba1c, Tubb5, Tubb6, Twist2, Txndc5, U2af2, Uba2, Uhrf1,
Vars1, Vkorc1, Wdr6, Wdr77, Wnt5a, Zbtb20

Set: 17beta-estradiol_mouse_uterus_GSE1839_ligand:157
Study: GSE1839
